# BRD-K37219127

Organism: Homo sapiens
Source: Harmonizome dataset LINCS L1000 CMAP Chemical Perturbation Consensus Signatures
Set type: small molecule perturbation
Association: gene-small molecule associations by differential expression of gene following small molecule perturbation
Measurement: gene expression by L1000 assay

Increased expression (253):
RPIA, ZDHHC3, LGALS4, ACTA1, NUDT15, SLC38A1, LIPG, ACTC1, IL1RAPL1, GAP43, MYL4, NPVF, ALK, USPL1, TEX14, CDKN2D, RAP1GAP2, SSUH2, MYH8, PPP1CC, ASB6, C1orf105, ZIC3, MYOZ2, CBX4,
TIMM44, CUL3, ATP1A3, FHL1, TSC1, IL33R, PLEK2, KCNK12, SORL1, CNGA3, PPP6C, HDAC5, IGSF1, ARF1, EEF2, RNF10, ITGB1BP2, HRC, MYH3, SCLY, RNF19B, NMRK2, MTMR14, APOBEC1, SERTAD3,
RBM39, PGF, GPC4, UAP1L1, MAP2K2, PJA1, PPP1R14D, DHRS3, IRF7, ZNF473, RPA4, UROS, SLC4A1, GOT1, COL4A1, RBCK1, SLC7A5, BSG, PCDHA6, NDRG4, AHSP, CBLB, RGS16, DNMT3B, S100A14,
ACE2, HES2, CHST7, SIGLEC6, ZNF335, TMEM59L, XK, CCRL2, FGF12, LRCH1, IFI6, SPRING1, CDKL5, GID4, ZNF394, COL21A1, ARID5A, PIGA, TNNT2, CHD1, LINC00588, MYL11, FXR2, RBFOX1, EPHA7,
SBNO1, FZR1, TUFM, TNFSF9, ITGA1, MICAL1, PPP1R15A, ATF4, TNNC2, RAPGEF4, CASQ2, IGBP1, MTMR12, DDX49, CORO1B, EMCN, CCL20, LPAR4, PCYT1B, LIN37, VPREB1, DOC2A, NAA16, RND1, DAZL,
JMJD6, MYBPH, DACT1, UQCRC1, MYT1L, RBM38, EDEM2, TNNI1, CALHM2, PAK3, HBD, VASP, SULT1C2, SLC7A9, ACTL7B, VPS37B, TSPAN7, H2BC14, ANKRD1, KRT75, LONP1, MAP4K2, ABCB9, CDH13, SEPTIN6,
CNR1, ISG15, DNAJC28, DNAJB1, DISC1, NEFM, OTOR, CSRP3, GPRASP1, ABLIM1, ZNF468, SH2B1, NR1I2, SNCA, TNIK, DMPK, FMO5, FCN1, NELL2, CDK6, DUSP8, CAPN9, KLHL21, GHRHR, DES,
CCNA1, NOL3, MSX2, HSPA5, ELAVL4, TUBA1C, KIAA1549L, DGKD, SAP30L, SULT4A1, MARCKSL1, SLC25A4, LILRA2, LGALS1, UTP20, SCCPDH, POU1F1, ZMIZ1, GUCY2C, LRRC2, COX6A1, CHODL, STMN2, GCM1, PBXIP1,
EPB42, ACSS3, CLTCL1, GSN, SCAI, CEBPG, TUBB3, CKM, RNF44, SCGN, PKNOX2, FAM193B, UQCRH, PRPF6, TPD52L2, CD74, SRPK3, DNAJB6, OR2B2, EEF1A2, ABHD17A, TMEM35A, ZNF154, UBE2M, BAG3,
RNF103, PPARA, GRN, RPH3A, PPP4C, GID8, GNG3, SYN1, GSK3B, ARPC4, TMEM160, IZUMO4, PRKG1, BMP2, PTOV1, NR2C1, MIA2, ETFA, BTF3P11, TMEM115, EIF2AK3, GM2A, HIGD2A, MYBPC2, NEU1,
MAP2K3, CA2, SNRPF

Decreased expression (237):
RPS23 JPT2 RPS18 GDF5 CSN2 SYNRG RPL23A BTN3A2 PDGFC ENOSF1 INPP1 PPIA DCTD PARP16 TRMT13 FEZ2 DDX52 LALBA PFKFB4 EEF1AKMT3 TRIM32 UPK1B APOL1 BACE1 RNF111
ZNF672 TCF12 MUC1 RPL32 LRBA HDAC3 CASP4 GSTT2 SMCHD1 GATAD1 DST MRTFB ARFIP1 RPL37A TAF6L SORD BTN3A3 TCF4 PLAGL1 ZMYM3 IKBKB NUP43 LBR UMPS LSM6
STEAP1B GPR171 TMEM134 ICMT LAPTM4B CDC5L NEMF ACOT13 ZHX3 GBE1 YIF1B PHKB ELK4 BATF TGFBR3 RFX3 KIR2DL4 ATP12A TMEM231 TRAM2 PSMB8 PPP1R8 ADAMTSL4 KYAT3 NETO2
FANCE ERMAP DCAF7 KANK2 NDUFB2-AS1 SERPINA6 ANGPTL2 TP53I3 PSMD11 ZBED5 PDE9A CFH TDP1 HARS2 MON2 PRKD3 TRIT1 HPF1 MME TIA1 MR1 HS2ST1 CDK2 CNPY2 SLC13A3
CEP170B IFI16 TINF2 MRM2 PLA2G12A KIF2A UBE2E3 DCLRE1A MITF NDST2 ADAM9 ECHDC1 NUP107 CTDSP2 ARL2BP BICC1 RPL41 ZCCHC24 PTPRU C10orf95 TOPBP1 TMED1 CPM SCGB1A1 PSMD7
PAAF1 LRRC61 CPOX BTN2A2 BTN3A1 DDX19A ACSM3 TRAPPC11 SLC35E3 CRYZ VPS50 C1RL PRAME WASHC5 PKLR GRIK4 TCERG1 MECOM PANK2 PPA2 UTP25 FNTA OSBPL11 CCNT2 IFT38
IRS1 BTG2 BRD7 MTMR1 FAM149A SIK2 RNF170 CCT6A SLC25A24 MYO5C AGK PSMB10 ALDH18A1 DPY19L1 RPS6KA5 MEPE TUT7 PARP3 RMI1 PKD2 CDC42BPB SCNN1B DLX6 ALOX15 ICE2
AKT1 CBY1 RGP1 LARP7 GPR161 TRIM14 STX4 B9D2 KRCC1 NLRX1 BARX1 TP53BP1 RPGRIP1L TAS2R14 TMPRSS5 DDX23 TJP1 PLCB2 IL1R1 PSMA2 NOTCH2 EMSY PCDHA3 PSME3IP1 C1QL1
ASPH XPA SLC22A5 GALT HEATR3 STAMBP IQCB1 IRF2 EFHC1 MYRF IGFBP3 CD1A CYREN HIPK2 S100A2 PDIA5 RNF146 PIAS3 ATAD2B PBX1 IDO1 ELOVL1 POLR1C HGSNAT DLG5
SETD1B AMFR WNT5B METAP1 FBN1 SRPK1 SETDB1 SCARA3 SCMH1 C6orf47 ACP2 VAMP4
